# CPC006 NCIH596 6H-BRD-K12184916-0.63

Organism: Homo sapiens
Source: Enrichr library LINCS L1000 Chem Pert
Set type: genes differentially expressed after treatment with a drug or compound
Resource: https://clue.io/

Up-regulated or higher (86):
ACSBG1, ADAM11, ADAMTS7, ADAMTS8, ADCY1, ADGRE5, AGK, AKT3, ALG12, ALX3, AP3B1, ARHGAP33, ATP2C1, BHLHE40, BICD2, BIRC2, BIRC5, CA4, CACYBP, CAD, CALU, CALY, CAPN10, CARMIL1, CASP6,
CD3E, CLASP2, CPSF7, DBH, DNMT1, DPT, DPYSL4, DR1, DTX2, EAF2, EHD2, ELP4, FERMT2, FRS2, FUBP1, GFI1, GPHN, GREM1, GRM8, GYG2, H1-10, HBB, HDAC6, HNRNPL, IFRD1,
IGHM, INF2, ING1, ITGB5, ITGB6, JPT2, KDM4A, KLF3-AS1, KLHL20, KNG1, KRT31, MAPK1IP1L, MAPRE3, MIA2, MTCL1, NAV2, NFKBIB, NPRL3, NRP1, NTRK2, PCMT1, PDE4DIP, PMS2P3, PPFIBP1, PPFIBP2,
PPIA, PPP1CA, PRCP, RAB27A, RPAIN, SFRP1, SIGLEC8, SPICE1, SPR, TRAPPC3, ZDHHC11

Down-regulated or lower (71):
- ACAA1 (acetyl-CoA acyltransferase 1)
- ACTN2 (actinin alpha 2)
- ADCY2 (adenylate cyclase 2)
- ALOX12 (arachidonate 12-lipoxygenase, 12S type)
- APOC4 (apolipoprotein C4)
- APOE (apolipoprotein E)
- ARTN (artemin)
- ASGR1 (asialoglycoprotein receptor 1)
- ASGR2 (asialoglycoprotein receptor 2)
- ASH1L (ASH1 like histone lysine methyltransferase)
- ASMTL-AS1 (ASMTL antisense RNA 1)
- ASRGL1 (asparaginase and isoaspartyl peptidase 1)
- ATP6V1E1 (ATPase H+ transporting V1 subunit E1)
- AURKA (aurora kinase A)
- BDH2 (3-hydroxybutyrate dehydrogenase 2)
- BNC2 (basonuclin zinc finger protein 2)
- BZW1 (basic leucine zipper and W2 domains 1)
- C6orf62 (chromosome 6 open reading frame 62)
- CAPRIN2 (caprin family member 2)
- CAT (catalase)
- CD47 (CD47 molecule)
- CDC14B (cell division cycle 14B)
- CEP85 (centrosomal protein 85)
- CERS4 (ceramide synthase 4)
- CHL1 (cell adhesion molecule L1 like)
- CHP2 (calcineurin like EF-hand protein 2)
- CLDN18 (claudin 18)
- COA3 (cytochrome c oxidase assembly factor 3)
- COLGALT2 (collagen beta(1-O)galactosyltransferase 2)
- COPZ2 (coat protein complex I subunit zeta 2)
- COX7C (cytochrome c oxidase subunit 7C)
- CROCC (ciliary rootlet coiled-coil, rootletin)
- CRYGC (crystallin gamma C)
- CRYZL1 (crystallin zeta like 1)
- DAG1 (dystroglycan 1)
- DDX27 (DEAD-box helicase 27)
- DMWD (DM1 locus, WD repeat containing)
- DNAH3 (dynein axonemal heavy chain 3)
- DPY19L2P2 (DPY19L2 pseudogene 2)
- DRAM1 (DNA damage regulated autophagy modulator 1)
- EED (embryonic ectoderm development)
- ENPP1 (ectonucleotide pyrophosphatase/phosphodiesterase 1)
- ENSA (endosulfine alpha)
- ERG (ETS transcription factor ERG)
- FAM184A (family with sequence similarity 184 member A)
- FMO5 (flavin containing dimethylaniline monoxygenase 5)
- GABRR2 (gamma-aminobutyric acid type A receptor subunit rho2)
- GFI1B (growth factor independent 1B transcriptional repressor)
- GJB3 (gap junction protein beta 3)
- GMIP (GEM interacting protein)
- H4C4 (H4 clustered histone 4)
- HEBP1 (heme binding protein 1)
- HLF (HLF transcription factor, PAR bZIP family member)
- HLTF (helicase like transcription factor)
- HSPA1A (heat shock protein family A (Hsp70) member 1A)
- HSPH1 (heat shock protein family H (Hsp110) member 1)
- INTS9 (integrator complex subunit 9)
- KNOP1 (lysine rich nucleolar protein 1)
- LAMA3 (laminin subunit alpha 3)
- LINC01565 (long independently transcribed non-coding RNA 1565)
- MELK (maternal embryonic leucine zipper kinase)
- NCK2 (NCK adaptor protein 2)
- NRG1 (neuregulin 1)
- PLEKHH3 (pleckstrin homology, MyTH4 and FERM domain containing H3)
- POLD4 (DNA polymerase delta 4, accessory subunit)
- RAB11FIP2 (RAB11 family interacting protein 2)
- RETREG2 (reticulophagy regulator family member 2)
- RNMT (RNA guanine-7 methyltransferase)
- RPN1 (ribophorin I)
- TCEA2 (transcription elongation factor A2)
- TMEM230 (transmembrane protein 230)
